Organism: Homo sapiens
Source: Enrichr library LINCS L1000 Chem Pert
Set type: genes differentially expressed after treatment with a drug or compound
Resource: https://clue.io/

Up-regulated or higher (17):
TMEM158 LAMP5 CLGN FERMT1 AGR2 H2BC8 MTSS1 WT1 PRKCB FHL1 SLC26A2 TPSB2 CFB GRB10 CPA3 TPSAB1 DUSP1

Down-regulated or lower (15):
CSRP2, LY6E, PLSCR3, NRN1, A2M, DDX47, KRT6B, PLS3, TFAP2A, TIPARP, LIMCH1, ARID4B, NTRK2, UPP1, GATA3

Gene list: LJP006 BT20 3H-linifanib-10
